Gene set: LJP006 HME1 24H-AS-605240-10
Species: Homo sapiens
Database: Enrichr library LINCS L1000 Chem Pert
Set type: genes differentially expressed after treatment with a drug or compound
Resource: https://clue.io/

Up-regulated or higher (104):
ABHD4, ACKR3, ADA2, ALDH1A1, ALDH2, ANXA4, ASNS, ASS1, ATF3, ATF4, ATP1B1, C6orf62, CBS, CCPG1, CD24, CD86, CDKN1A, CDKN1C, CELF2, CFB, CLDN3, CLU, COL1A1, COL3A1, COL5A1,
CREB3L1, CREG1, CRYM, CTH, CYP1B1, CYTH1, DACH1, DMBT1, DNAJB2, DNASE2, EFNA1, EPHB2, ETS2, FTH1, GABARAPL1, GATA6, GCC2, GOLT1B, GSTM3, HERPUD1, HMOX1, HSPB8, ICAM1, IFI27, IFI6,
IFITM1, IGFBP3, IL32, ISG15, ITGAV, KDELR3, KLF4, LGALS3, MAF, MAGEA3, MAGEA6, MATN2, MN1, MTSS1, MXI1, MYL9, N4BP2L1, NDRG1, NEFH, NEFL, NFIL3, NUPR1, P2RX4, P4HA2, PCK2,
PDCD4, PDGFC, PEX11A, PHGDH, PLXNB2, PSAP, RAB11FIP1, SEC22B, SIDT2, SLC1A4, SLC7A11, SMCO4, SNAP25, SQSTM1, ST6GALNAC2, STC2, STK38L, STMN2, SYBU, SYT11, TMEM45A, TNFSF10, TNNC1, TPD52L1, TPM1,
TRAF5, TSC22D3, VNN1, WIPI1

Down-regulated or lower (120):
STX1A, PLAT, MARCKSL1, HMGA1, POLR3K, NET1, PRG2, H2AX, EZH2, DUSP4, CCL19, TNC, TGFBR2, STC1, FOXM1, SUV39H1, MCM10, DUSP5, STEAP1, UBE2S, AREG, MMP9, G0S2, EREG, PLK1,
FJX1, FOSL1, PGAM1, MAP4K4, CKS2, MTHFD1, HACD3, GPM6B, MAD2L1, FEN1, KPNA2, NRP1, PCLAF, GINS1, AZGP1, ASPH, CDK1, LIG1, CDC25A, CCNA2, RFC3, MREG, TMEM97, AURKA, MELK,
DHRS2, BUB1, SLBP, TFAP2C, DTL, HPGD, MMP1, NUSAP1, SPRY1, ASF1B, ZWINT, MCM2, PA2G4, CCNB2, SPRY4, RRM1, GINS2, HMGA2, CAMK2N1, DUSP6, NCAPH, HLA-DQA1, MTF2, TOP2A, ITGB5,
QPCT, NCAPG, TMPO, SPRY2, WWTR1, PARP2, TMEM158, TGFB1, RRM2, ORC6, CKS1B, RAD51AP1, SFRP1, MCM3, DLGAP5, ETV5, SLC20A1, NME4, SMC1A, MCM7, BIRC5, DKK1, CDC20, TYMS, STMN1,
MCM4, NETO2, PLAU, CENPU, DNAJC9, TACC3, RAC2, NID1, PCNA, CDK2, LMNB1, CLC, MCM6, NPY1R, MCM5, LMNB2, CLEC11A, DLC1, HNRNPAB, NT5E
